Gene set: CPC006 PC3 24H-BRD-K37865504-10.0
Species: Homo sapiens
Database: Enrichr library LINCS L1000 Chem Pert
Set type: genes differentially expressed after treatment with a drug or compound
Resource: https://clue.io/

Up-regulated or higher (31):
- ERG (ETS transcription factor ERG)
- EPHX2 (epoxide hydrolase 2)
- TAFAZZIN (tafazzin, phospholipid-lysophospholipid transacylase)
- GPAA1 (glycosylphosphatidylinositol anchor attachment 1)
- CTTN (cortactin)
- ANXA11 (annexin A11)
- WSB2 (WD repeat and SOCS box containing 2)
- CASP1 (caspase 1)
- EIF4ENIF1 (eukaryotic translation initiation factor 4E nuclear import factor 1)
- CYP2R1 (cytochrome P450 family 2 subfamily R member 1)
- NRP2 (neuropilin 2)
- GGCX (gamma-glutamyl carboxylase)
- IDS (iduronate 2-sulfatase)
- FAH (fumarylacetoacetate hydrolase)
- CRHR2 (corticotropin releasing hormone receptor 2)
- HOMER2 (homer scaffold protein 2)
- VIPAS39 (VPS33B interacting protein, apical-basolateral polarity regulator, spe-39 homolog)
- ARHGEF6 (Rac/Cdc42 guanine nucleotide exchange factor 6)
- REEP4 (receptor accessory protein 4)
- CSTF1 (cleavage stimulation factor subunit 1)
- ARL2BP (ARF like GTPase 2 binding protein)
- RPN1 (ribophorin I)
- SGF29 (SAGA complex associated factor 29)
- NTRK2 (neurotrophic receptor tyrosine kinase 2)
- CRYGA (crystallin gamma A)
- DTNB (dystrobrevin beta)
- CRHR1 (corticotropin releasing hormone receptor 1)
- NPEPL1 (aminopeptidase like 1)
- PHKB (phosphorylase kinase regulatory subunit beta)
- CCR1 (C-C motif chemokine receptor 1)
- WNT7A (Wnt family member 7A)

Down-regulated or lower (67):
TM9SF3, ATF2, ARHGAP28, CALY, CD81, CALU, ALDH9A1, BCL6, COX7B, ENPP1, CES3, MAPKAPK2, ARHGEF18, EP300, CTTN, NUS1P3, CNOT4, IKBKE, CLEC1B, SYPL1, GUCY1A2, ERO1A, ANKRD12, CDC16, HDAC6,
RUVBL1, COPS8, CHRNA4, DDX3X, ADAMTS7, MYL9, FERMT2, OSBPL2, AP2B1, AMD1, CARD10, DUSP3, DCUN1D4, CYCS, ALG8, BATF, AMBRA1, ACTB, MELK, CA4, BNC2, TRIM2, IQGAP1, CHRNE, NRSN2,
APOE, KCND3, COPS7B, CLTC, CHN2, LSR, ZNF83, FOLH1, ASTN1, ANO10, REEP5, ZNF821, ALDOA, GRK3, CA12, RPAP1, RECK
